RFXAP
Homo sapiens, Harmonizome dataset LINCS L1000 CMAP CRISPR Knockout Consensus Signatures

regulatory factor X-associated protein. Major histocompatibility (MHC) class II molecules are transmembrane proteins that have a central role in development and control of the immune system. The protein encoded by this gene, along with regulatory factor X-associated ankyrin-containing protein and regulatory factor-5, forms a complex that binds to the X box motif of certain MHC class II gene promoters and activates their transcription. Once bound to the promoter, this complex associates with the non-DNA-binding factor MHC class II transactivator, which controls the cell type specificity and inducibility of MHC class II gene expression. Mutations in this gene have been linked to bare lymphocyte syndrome type II, complementation group D. Transcript variants utilizing different polyA signals have been found for this gene. [provided by RefSeq, Jul 2008] (NCBI Entrez Gene Database, 5994)

Link: https://ncbi.nlm.nih.gov/gene/5994
Set type: gene perturbation
Association: gene-gene associations by differential expression of gene A following perturbation of gene B
Measurement: gene expression by L1000 assay

Increased expression (249):
XIC, ISG15, TENT5A, NFATC3, IFIT1, BST2, IFI44L, FIS1, SST, IFIT3, IFI27, CXCL8, KRT17, PGAM1, SPINK1, MX1, LYPD1, IFI6, ASS1, MX2, POSTN, DDX21, ITGA6, IFI44, TNFSF10,
STAT3, GPRC5A, GRAMD2B, CDA, SNX11, ZMAT3, MXI1, NR4A2, CLNS1A, RELB, RSAD2, SSBP2, MBD1, OASL, SCGB1D2, KDM6A, CASP10, BMP2, SAMD9, EMP1, SMC1A, CHAC1, PAK1, HERC5, MECOM,
OAS1, EGR3, EGR2, CRK, SCGB2A2, XAF1, MVP, CA2, PRSS23, CRYAB, RIOX2, BTG3, HMOX1, SEMA3B, SLC7A11, CEACAM1, ARMCX2, AHCYL2, PRDX2, MCL1, MBOAT7, CDKN1A, HOMER1, LAMA4, FHL2,
ZC3HAV1, OAS2, OAS3, TMEM140, TRIM22, PPARG, PLAUR, RSF1, AKR1B10, MAN2A1, LIF, PMAIP1, PHLDA3, PLK2, RHOF, ATF3, TAC1, PGK1, BCAT1, UBE2E3, FOLR1, ADAMTS5, ASAP1, RBMS1, PHF11,
ACTA2, DCP1A, GAB2, DNMT3A, NFKBIA, CHST11, ZBTB35, PUDP, CD93, HBEGF, SLC26A3, IFI35, FOSL2, SLC39A6, KRT14, HSP90AA1, GPM6B, GOLM1, SCUBE2, CLTB, LOX, GCNT3, TPM4, ARL14, RAB11FIP1,
LCP1, ID3, SERPINH1, COL5A2, AMDHD2, RUFY2, HPS5, STC2, AFF1, EDNRB, COG7, HSPA8, DNAJA1, LAPTM4B, PHACTR4, DPP8, MT1E, IL32, CRABP2, PFKP, DENND1B, MAGEA3, TNNC1, USP9X, PARP12,
HK2, SLC6A14, JPT1, RIGI, FABP4, GOLGB1, NR4A3, PGF, LGALS3BP, FKBP11, OLFML3, IGF2BP3, CCL17, GLS, NEK7, IFIH1, HSPA1A, EDN3, MAFG, IER5, IFI16, HOXB7, IFIT2, POLDIP2, ALOX5AP,
TIMP3, CCN2, STX3, LAMB3, LRRN3, FOXO1, PLEKHB1, PLP1, LY6D, UVRAG, IL11RA, KPNB1, CHRNA1, CD55, PLIN3, TACC1, MAGEA4, RPS27L, IFITM1, ITM2A, DHRS11, MUC4, NFKB1, SP110, SLPI,
SRGN, DDX60, SLFN12, CIAO2B, ZKSCAN1, TAOK3, CALCA, SLC2A3, SLC2A1, COQ10B, TRIP6, KRT1, KRT16, MPPED2, BCL3, SOS1, CASP7, P4HA2, CLEC2B, UBE2G2, COL4A5, FMOD, PCNA, KLF6, MIA,
TNFRSF10B, ABCG1, BCAR3, RUNX3, SPRY1, PTH2R, CX3CR1, FCGBP, MSX1, GMFG, MATN2, LEPROTL1, CTSG, MAGEA1, TSC22D2, TAX1BP1, NDUFAB1, HSD11B2, IL1RN, CCT5, ABCG2, MT2A, MEOX2, SSPN

Decreased expression (249):
MAP7, RPS4Y1, HS2ST1, PROM1, ALDH1A1, AGR2, LTF, KRT19, FGFR3, KDM5D, MAP3K5, SERPINE2, RAD23B, CXCL9, FASN, ACSM3, VCAM1, DHCR24, EIF1AY, MMP7, CCL19, S100A8, BLNK, GUCY1A1, SCD,
MMP9, PDIA3, NPY, CDH3, EPCAM, LYZ, UGT2B28, SQLE, ALDH3A1, QPCT, BASP1, RARRES1, ADCY1, HTRA1, INSIG1, TMEM158, CLU, SLC3A1, SYNE2, DPYSL3, NMU, GLUL, MCOLN1, TM9SF3, SPOCK1,
DEPTOR, PAN2, CRYM, CXCL12, NUCKS1, CSTA, C3, PPM1H, APLP2, SSX2IP, MSMB, CST3, HLA-DOB, NEBL, KRT8, COBLL1, NR2F1, TMSB15A, PRUNE2, JPT2, CPVL, EXPH5, GUSB, DCXR, HSD11B1,
PDLIM3, BMP4, TPSAB1, DDAH1, PCCA, TSPYL5, ZBTB18, DPYSL2, SLC27A2, CDC7, KRT18, AEBP1, SERPINF1, SLC39A8, FADS1, FMO3, SERPINA1, HSD17B6, PLEKHF2, PRKAR2B, NPEPL1, SLCO1B3, AZGP1, RAPGEF5, SLC17A3,
APMAP, CD38, PERP, C7, LYN, HMGB3, CD9, NKX3-1, IDH2, HIRA, TACSTD2, PCP4, ARHGAP29, SLCO4A1, KANK1, CELSR2, CHN2, F12, CDH1, DLK1, SDC1, TMEM176B, KLK3, CD8A, RAPSN,
EAF2, SLC5A6, PON3, PTK2B, PRKACB, MSMO1, TARP, GZMK, FXYD2, CPB1, TSPAN4, ALDH2, ANGPT1, PLA2G7, VAV3, CADM1, ADAMDEC1, CILP, PBX1, ALDH8A1, GNAL, SAT1, APOC1, DDX3Y, XYLT1,
KLK2, H1-0, C2, AMACR, CROCCP2, RTN3, PTPRD, CPA3, CCDC47, DHCR7, RTN1, IDO1, TPD52L1, KYNU, NPC2, AMD1, HS3ST1, GLYAT, AGPAT1, IPO13, GPX3, TUBA1A, GABRP, YKT6, SOX9,
GALNT3, GJB1, MGAT2, PID1, SNX10, THAP10, CEP57, CALB2, AOX1, CLDN3, PPP2R5C, ELOVL6, ITGAE, ITGA8, IKZF1, HOXA10, AKAP7, MS4A1, GRB14, RNASE6, IGFBP2, G6PD, HOXC6, SC5D, SLC15A2,
GBA3, ICA1, DGKZ, CBFA2T3, C6, SYNE1, EIF5A, TAF15, DEGS1, GLB1L2, IFT27, CAPN1, SORBS2, SRC, MYB, CD52, HMGN3, SLC44A4, ALCAM, CELSR1, ELP5, ACSL5, SORL1, KLRK1, OAT,
PAIP2B, RMND5A, CD300A, VNN1, HADHA, MYBL1, PECR, HMGA1, TMT1A, RNF43, DCK, TSPAN13, HMGCS2, TSPOAP1, LBR, ZFP36L2, COPS7A, TBC1D9, SYBU, ATP8A1, TNKS2, APOD, RUBCNL, ARRB2
